# AURKA LJP001 BT20 24H:BRD-K53561341-001-03-4:10

Organism: Homo sapiens
Source: KEA3, L1000FWD kinase drug targets library
Content: genes that change under drugs that target the kinase (L1000)

Genes (440):
PIP CAV1 ID1 CFDP1 B4GALT1 KRT6A PAMR1 ACP5 IGSF3 TACSTD2 TMEM97 LGALS3 GCHFR IKBKE PDLIM5 FOLR1 PIK3R1 CCL5 NCAPG BLM SHTN1 UGP2 CX3CR1 NRIP1 HSP90AA1
NAT1 ALDH3A1 PDE10A CCR1 DDAH1 CPD IGL TFAP2B PKM SYNGR2 CXCL12 HLA-B AURKA LXN HSPB8 SLC2A3 COL11A1 TCL1A CCL19 GEM ZFP36 FZD7 PLXNC1 CSRP2 MMP11
ALDH1A1 RALB CD79B SHC1 SPRY2 LSS DYRK2 ANK3 SFRP1 FGF9 NPTX2 SPARC COL5A2 PSMB3 ANXA6 NIBAN1 ERBB4 FXYD5 PSMB8 BIRC3 MMP9 CHIT1 CD200 ASXL2 FBXO9
RAMP1 RRAGD HSPA6 AKT1 SPIB ALDOC TUBB2B EBP CNIH1 BNIP3L NFIB TRIB2 OLFM4 RARRES1 TMEM47 OSBPL10 KIF2C KRIT1 FXYD3 DECR1 TCF4 LPIN1 FADS2 CITED2 KIF23
QPRT TFF3 IL13RA1 KLK5 SCGB2A1 KIF14 SAT1 ISG20 CD14 BNIP3 CENPE INSIG1 BHLHE40 PMP2 SSR1 OLFML2A DHCR24 TACC1 GALNT3 ZBTB38 PLEKHF2 KRT18 ABAT DNAJC6 HMGCS1
LRRN3 FOSB ACLY RIN2 NPIPB3 PNMA2 SH3BP4 LGALS4 MT1M JUNB KLF9 CFTR AR DDIT4 CHP1 MAOB PLP2 PEX11A JAG1 ASPN PON2 HSPG2 NDP FGFR1 PEG3
HLA-DMB SRPX PENK CEP55 SACS BTG1 IFI30 MAP4K1 PSRC1 MAFF NBN TRIM8 FN1 HSPA13 APOA1 CXCL9 EZR FOXD1 PLSCR1 SQLE NELL2 MFAP3L NCAPD2 CYP4B1 FLRT2
AURKB KLF4 ACSBG1 HMMR RPL27A ASB9 DAAM2 SOX4 MAB21L2 MEIS1 NFASC POU2AF1 VEGFA OLFM1 BCL6 FERMT2 HSPA1A KRT15 CD300A RELB CALM1 TAP1 OPN3 CENPA HLA-C
STAB1 AOC1 MBD4 P4HA1 MAN2B1 GADD45B MPZL2 TSPAN13 SLC4A4 S100A12 ABCA8 PTPRM NPEPL1 HEPH LGALS8 TIMP3 AMMECR1 MARCKS NEAT1 CAV2 LST1 CFD RBM6 PLAT SEMA4A
RGS13 SLC6A8 GBP1 RIPK2 SMC3 S100A7 IGF1R S100A10 RAD23B BTG2 TMED3 SLC16A1 KANK2 ACKR3 MPC2 POSTN CLC HSD17B7 CXCL14 AKR1C3 MXD4 GPX7 MNDA TPPP3 FDX1
PRC1 AGTR1 KAZN VSIG4 NLRP2 NCK1 AK4 FCHO1 WSB1 SRSF7 TOP2A BZW2 TM7SF2 TNFAIP3 ESRP1 LIMCH1 CASP4 CCL18 MOCOS SORBS2 PIN1 SERPINB13 AZGP1 COL4A1 ACAT2
CFB TBP GTSE1 ALDH1A2 LMO4 WNT5A HK2 SGK1 TNS1 PACS2 ACADVL PLK1 HS3ST1 EMP1 TPD52 FGG NEDD4 RBP1 IFI16 HEBP1 STXBP1 NSG1 CRIP1 FKBP1A SS18
FCGR2A CYP51A1 FDFT1 ME1 SULF1 CD24 SAMSN1 EED NDC80 SPINK1 FGF13 HDAC9 DHCR7 TMEM158 HSD17B6 TM4SF1 CPT1A FDPS MAGEA12 NDUFV1 IDI1 SERPINA5 GLOD4 SMAD1 NPY1R
COX11 MAGEA3 SGMS1 TFPI2 PCGF2 SLC16A3 MSMO1 MGST2 OAT CDKN1A TRIM14 PTPRC NEDD4L CHI3L1 MXRA5 ZNF292 PSMB9 PTX3 SPAG5 SELENOP F2RL1 SNRPE GRIA2 CDC42 SCD
RPP38 HMGCR FCGR2C IL1R1 MEIS2 ADAT1 SRGN TNS3 ALCAM FOLH1 PLCB4 ECT2 ATP8A1 ATP11B ZNF423 ANKRD10 CDC42SE1 LY75 PRKACB UBE2E3 NRG1 IGFBP7 EREG PLTP C7
RUVBL2 LDLR SPINT2 EAF2 MKI67 MAF SERPINE2 HNRNPA0 DPYSL2 KYNU NSDHL MAST2 MAGEA6 TWF2 HBB SH3BP5 HSPA14 CLPX CSGALNACT1 NOSIP ENO2 CTSK KRT4 TGFBI KRT81
COL1A2 CEBPD CD163 CBLB AKR1C2 BEX4 ZBTB16 NGRN SET KLC1 FCGR3B ENC1 PDE8B UBE2L6 ID3 SLC39A6 ALOX5AP CSTA FGB LGALS1 ANXA1 PLIN2 PAK1 FKBP1B MFAP5
NEDD9 MPO RHOBTB3 KRT19 PROM1 RNASE1 ETV5 FADS1 RFC5 GBP2 CDKN1B CD8A MXRA7 FPR1 AK1
